# Increased resistance to virus in Huh-7.5.1, Virus: Dengue virus 2 Thailand/16681/84 1 MOI

Organism: Homo sapiens
Source: BioGRID ORCS
Library: GECKO v2 (CRISPRn, knockout, Cas9)
Format: Pool, positive selection
Genes scored: 21703
Analysis: RIGER
Hit criterion: Score.1 (RIGER score) > 1.024
Study: Marceau CD (2016), PMID 27383987

The authors focused downstream analysis on the 30 most enriched genes from the screen

Hits (30):
- MAGT1 (magnesium transporter 1): RIGER score 4.41
- STT3B (STT3 oligosaccharyltransferase complex catalytic subunit B): RIGER score 4.05
- SSR2 (signal sequence receptor subunit 2): RIGER score 3.03
- RPN2 (ribophorin II): RIGER score 2.96
- STT3A (STT3 oligosaccharyltransferase complex catalytic subunit A): RIGER score 2.81
- SSR3 (signal sequence receptor subunit 3): RIGER score 2.77
- EMC3 (ER membrane protein complex subunit 3): RIGER score 2.59
- OSTC (oligosaccharyltransferase complex non-catalytic subunit): RIGER score 2.49
- SSR1 (signal sequence receptor subunit 1): RIGER score 2.47
- EMC1 (ER membrane protein complex subunit 1): RIGER score 2.22
- EMC2 (ER membrane protein complex subunit 2): RIGER score 2.2
- EMC4 (ER membrane protein complex subunit 4): RIGER score 2.19
- MMGT1 (membrane magnesium transporter 1): RIGER score 2.16
- EMC6 (ER membrane protein complex subunit 6): RIGER score 2.01
- ASCC3 (activating signal cointegrator 1 complex subunit 3): RIGER score 1.71
- HSPA13 (heat shock protein family A (Hsp70) member 13): RIGER score 1.7
- OST4 (oligosaccharyltransferase complex subunit 4, non-catalytic): RIGER score 1.67
- SEC61A1 (SEC61 translocon subunit alpha 1): RIGER score 1.55
- DDOST (dolichyl-diphosphooligosaccharide--protein glycosyltransferase non-catalytic subunit): RIGER score 1.52
- EMC7 (ER membrane protein complex subunit 7): RIGER score 1.24
- DAG1 (dystroglycan 1): RIGER score 1.19
- SKIC3 (SKI3 subunit of superkiller complex): RIGER score 1.15
- CILP (cartilage intermediate layer protein): RIGER score 1.14
- LYSMD3 (LysM domain containing 3): RIGER score 1.12
- LEPROT (leptin receptor overlapping transcript): RIGER score 1.1
- TTC7A (tetratricopeptide repeat domain 7A): RIGER score 1.08
- ASCC2 (activating signal cointegrator 1 complex subunit 2): RIGER score 1.08
- TSEN15 (tRNA splicing endonuclease subunit 15): RIGER score 1.07
- SAMD8 (sterile alpha motif domain containing 8): RIGER score 1.04
- NRSN1 (neurensin 1): RIGER score 1.02

Cells: Huh-7.5.1 (Huh-7 Cell)
Setup: Virus Exposure, 16 Days, Virus: Dengue virus 2 Thailand/16681/84 1 MOI
Phenotype: response to virus
